CRCGN017_MCF10A.WT.HP_24H:G06
Homo sapiens, Harmonizome dataset Carcinogenome Chemical Perturbation Carcinogenicity Signatures

1,1-dichloroethane 10.83 um perturbation at 24 h in MCF10A.WT.HP (Carcinogenome)

Set type: small molecule perturbation
Association: gene-small molecule perturbation associations by differential expression of gene following small molecule perturbation
Measurement: gene expression by L1000 assay

Increased expression (20):
MYLK, SSBP2, SPAG4, NOSIP, UBQLN2, CXCR4, POLD4, SLC1A4, BMP4, HBB, GRB10, OLFML2B, SUV39H1, WIF1, CASP2, NR1H3, ZBTB35, TCFL5, LYRM1, HBA1

Decreased expression (12):
PCCB, CDKN1B, ACOT9, GDF15, FBXO21, TUBB6, LRPAP1, AKR7A2, RGS2, ENOPH1, S100A8, REEP5
